Organism: Homo sapiens
Source: Harmonizome dataset LINCS L1000 CMAP CRISPR Knockout Consensus Signatures
Set type: gene perturbation
Association: gene-gene associations by differential expression of gene A following perturbation of gene B
Measurement: gene expression by L1000 assay

Increased expression (249):
ANXA3, DNAJA3, PAN2, PRPF4, TNFSF10, XIC, MMP12, SLC2A5, AQP1, MTUS1, BASP1, RGCC, GPX2, GNAS, PCP4, CXCL10, SIK1, NTRK2, SLC7A11, GPD1L, AIM2, GBP1, ANOS1, GOLGA8A, SELE,
SLC16A1, MYOF, IRS2, ERLIN2, SIRT3, TP63, CD93, CSGALNACT1, ID1, HSPA1A, PTCH1, GANAB, LRP4, MXI1, SLCO1B3, WARS1, NAV2, FERMT1, IL1RN, WDR7, KYNU, GIMAP4, OSBPL10, PRTN3, VWF,
LGALS13, KDM3A, PRKCA, ABCC1, CX3CL1, PTGER4, CUX1, GRK5, RAD23B, CXCL9, PRAME, MMP2, SPRR3, S100A8, TNS3, POU4F1, HBB, HUWE1, BTN3A3, SPOCK1, NBPF10, C1orf56, TNFRSF10B, TARBP1, CREB3L2,
FOXE1, ALOX5AP, HECA, GCLC, HSPA5, CEACAM1, HSD17B6, PRSS21, ARG2, ASAP1, CLIC3, IFI16, SVIL, NCF2, KRT13, TCIM, HMOX1, VEGFA, CEBPB, SETD5, KCNN4, SERPINA1, KIF5C, MET, CTSB,
SLC2A1, ID3, LAMP3, TSC22D1, PAK1, CS, KPNA4, MNDA, PON3, BCL6, ARID1A, MSX1, BTG2, TGM2, ZFP36, KPNB1, RRBP1, NCAM1, FOSB, ALDH1A1, ODAM, IARS1, FXYD5, SERPINB5, BMP4,
STON1, SET, GABRE, AHCYL1, LPP, HACD3, CDKN1A, PBX1, PRKCH, TNFAIP3, FMR1, DNAJA1, GABARAPL1, PDE4B, GBP2, SLC15A2, SLC7A5, CST1, FLT1, BAG3, TRIM22, HNRNPA1, POPDC3, TOMM20, CD40,
ZBED2, MACF1, EHD3, PLP1, ATP2A2, TRIB3, TSPAN7, MYBPC1, GREB1, EIF2S3, SORD, IRF1, NEDD4L, AKT3, CNPY2, STAT6, ALDH5A1, KLF7, PLCB4, GLUL, TBL1X, LTA4H, FOXF1, RNASET2, UNC13B,
DST, GABRA5, SOX4, CUX2, KRT14, ACTN1, MAVS, NARS1, SLC39A14, CCDC47, GPATCH8, TNFRSF21, RERE, SRPRA, CADM1, ENTPD4, BCL2A1, EDNRB, MAGEA4, PILRB, VSNL1, VIPR1, PSMF1, TMEM268, THBD,
SRSF4, OLFML2A, TFF1, CD55, SOBP, ENTPD1, TTC3, GJA1, EIF4G1, FCGBP, RREB1, CA2, P4HA2, CPS1, SMAD4, RNF130, ITGA3, CDH13, NKG7, GPR161, SEC14L1, SH3GL2, ITPR1, TPM2, COL4A6,
IL27RA, TGOLN2, GTF2IRD1, HSP90AB1, KLF4, TRAF1, RELB, SELL, SCARB2, RPS6KA3, FN1, GNA13, ECPAS, MT1H, ARHGEF3, BNC2, IFI27, PGD, PLAGL2, ALCAM, NUDT4, TUG1, ZNF185, PRF1

Decreased expression (250):
SSBP2, RPS4Y1, SCGB1D2, THBS1, SCGB2A2, PRKAR2B, CXCL14, CYP1B1, RAMP1, PDGFRA, COMP, HOXC6, TPPP3, SPINK2, FST, FRZB, FXYD2, DSP, ELN, PPP1R1A, LAMP5, KRT19, SFRP4, SELENOP, AMDHD2,
DCN, RBM3, CXCL12, ANXA4, TOX3, PLAAT3, GAS1, ASPN, METRN, THBS4, HOPX, IDH2, SERPINA5, COL14A1, MPC2, DLK1, CRIP2, ARHGAP29, TUBB2A, LYN, NINJ2, HMGB3, QPRT, JPT2, ISYNA1,
PERP, CFH, DEGS1, POLR2D, VTCN1, CIDEA, TMT1A, ADIPOQ, MLF1, CD52, CRISP3, RNASE1, AEBP1, EHHADH, TEX30, ANPEP, SERPINE2, LSR, RPA3, RRS1, TSPAN13, FGFR3, SERPING1, DPYSL2, CAPZA2,
AKR7A2, ADH1B, MCUB, CLEC11A, SPINK1, MMP9, ANGPT1, PECR, CKS2, TIMM8B, STAT3, SNRPG, TM7SF2, CCL21, NPTX2, MRPL28, PHTF2, SDC2, SCGB2A1, TRPM4, NID2, KRT23, CYFIP2, KCNE4, RAB25,
HSD17B2, SYBU, CEP15, STK26, MDK, ANK2, FOXJ1, CCP110, NVL, RARRES2, ANXA5, LRRC15, ATP5MG, GLDC, VAV3, POLE2, NARF, LOXL1, THBS2, H2AC25, MAP7, SIVA1, NUTF2, SFRP1, MZB1,
CILP, NPM3, ARID4A, CCN5, TMEM45A, AKR7A3, CYB5A, CPM, RAB9A, PRODH, CD36, PLIN3, CRY1, BPHL, DEFB1, NPY1R, ATP6V0D1, TUBA4B, CRLF1, DCLK1, PMP22, PFKL, IGLL1, WASHC4, LACTB2,
H1-2, OSR2, EIF4E2, NELL2, RUVBL1, TCL1A, PDZK1IP1, BAMBI, GIPC1, ECM2, ATP8B1, VCAN, ASRGL1, POSTN, FBLN5, SLC3A1, PTK2B, LPAR1, TMEM47, PNKP, NPEPL1, TGFB3, PDGFRB, RTN2, POLR2L,
SPP1, OLFML3, PPP1R3C, TNFRSF12A, DSE, CDCA4, PIN1, NDUFB7, VPREB3, THOC7, ABCD3, E2F2, MANSC1, IFI6, HTRA1, TFRC, MPHOSPH6, FJX1, F2RL1, RAB11A, ITGA4, MMD, TMBIM4, CCL19, IGFBP5,
IPO13, HLA-DQA1, PEX2, CLEC3B, MEN1, MAMLD1, RHOD, TM4SF4, PHYH, MGLL, SNRNP25, IRF5, CARHSP1, CDKN1C, EFNB2, ZNF329, CENPM, ADAM9, LCP1, RRAGD, CLTB, CDKN2C, ECI1, CIB1, ATP5IF1,
CENPU, NOSIP, TOB1, SLIT1, SKIC8, TMEM126B, SAR1B, EVX1, PCOLCE, CTSG, TMEM131L, CR2, JPT1, THY1, GINS2, NDUFA6, FGL1, KRT10, AFP, DDX39A, G0S2, ARL4C, RCAN3, EPCAM, HSD17B8

Gene set: LMNB2
lamin B2. This gene encodes a B type nuclear lamin. The nuclear lamina consists of a two-dimensional matrix of proteins located next to the inner nuclear membrane. The lamin family of proteins make up the matrix and are highly conserved in evolution. During mitosis, the lamina matrix is reversibly disassembled as the lamin proteins are phosphorylated. Lamin proteins are thought to be involved in nuclear stability, chromatin structure and gene expression. Vertebrate lamins consist of two types, A and B. Mutations in this gene are associated with acquired partial lipodystrophy. [provided by RefSeq, May 2012] (NCBI Entrez Gene Database, 84823)
Link: https://ncbi.nlm.nih.gov/gene/84823
